KCNQ1 knockdown 96h A549
Homo sapiens, Enrichr library L1000 Kinase and GPCR Perturbations

Set type: genes differentially expressed after knockdown, knockout, mutation or overexpression of the named gene
Resource: https://clue.io/

Up-regulated or higher (300):
ABCC10, ACKR4, ACKR5, ACSL6, ADAM3A, ADARB1, AKAP5, AKAP9, ALOX12P2, ALX4, AMZ2, ANKRD34C, ANP32CP, AOAH, AP3B2, APOBR, APOL3, ARHGEF15, ASB8, ATF3, ATG10, ATP11B, ATXN3L, AVPR1A, AVPR1B,
BCKDK, BPNT1, BRSK2, C8G, CACNA2D1, CACNB3, CADPS, CAPN2, CASD1, CASP10, CATR1, CCDC87, CCPG1, CCT8L2, CDADC1, CDX4, CEND1, CHAT, CHRM4, CHRNA10, CHRNB4, CLOCK, CNTN2, CNTNAP3B, COPG2IT1,
COQ8A, CRELD1, CRTAC1, CSNK2A2, CTAG2, CTLA4, CUL7, DBT, DCLK2, DENND6B, DGCR8, DIAPH3, DIO1, DIPK2B, DKFZP434C153, DNAJA2, DPY19L2P2, ECI1, EEA1, EIF2AK1, ELAVL4, EN2, EXOSC1, FAABTP, FANCE,
FBXO38, FBXW10B, FCAR, FLT1, FLT4, FRMPD4, FRY, FSHR, FXR1, GADD45A, GALNT8, GFM1, GHRHR, GLS2, GNG3, GNRHR, GPR45, GPR50, GPR85, GRAP2, GRIK1, GRM2, GSN-AS1, GTF2F1, GUCY1A2,
H3C6, HBBP1, HCG4B, HCN4, HECW1, HERC2, HMBOX1, HOXB2, HOXD1, HP, HSPA9, ICAM1, IDI2-AS1, IFNA14, IFNA5, IKBKB, IL25, IMPG2, IQSEC2, IREB2, IRF4, ITFG2, ITGB1, ITIH4, ITPKC,
JCAD, JPH3, KALRN, KAT8, KATNIP, KCNA10, KCNH6, KDELR3, KDR, KIAA0319, KIAA0408, KIF17, KIF25-AS1, KIF5A, KLF11, KLF9, KLHDC2, KLHL24, KMT2D, KRT12, LAP3, LILRP2, LINC00328, LINC00574, LINC01558,
LOC100130741, LOC100170939, LOC100507164, LOC441204, LOC79999, LPAR2, LRRK1, LY6G5C, MAFF, MAGEB1, MAGIX, MAP4K3, MARCHF2, MED25, MGAT3, MGAT4C, MGC4859, MINDY2, MMP8, MMUT, MOGAT2, MPL, MT3, MTMR8, MYCNOS,
MYOZ3, NAB2, NARF, NDRG4, NDUFA9, NFE2L2, NLRP3, NOL4, NPBWR2, NPFF, NR1H2, NR2E3, NR5A1, NR6A1, OCM2, OPRK1, OR52A1, OR7A17, OR7E87P, OSBPL1A, P2RY6, PACS1, PALB2, PDC, PDP1,
PEG10, PEX5L, PHAF1, PKD1L1-AS1, PKD2L2, PLA2G10, PLA2G2E, PLA2R1, PLCB2, PLEKHA1, PLXNA2, PMS2P4, PNPLA4, PPP4R2, PRAMEF12, PRDM9, PRPH2, PSMA5, PTH2R, PTPRB, PURG, RAB3GAP2, RAB6A, RASIP1, RFPL1S,
RGR, RHCE, RHD, RNF125, RNF17, ROCK1, RXFP3, SDHD, SERGEF, SIDT1, SIRT5, SLAMF7, SLC15A3, SLC19A4P, SLC25A21, SLC29A1, SLC35F5, SLC39A9, SLC5A7, SLC68A1, SLC6A5, SLC7A4, SMC1A, SNAPC4, SNCB,
SP140L, SPOCK3, SRF, SRPK2, SRY, SSH3, ST6GALNAC2, ST8SIA3, ST8SIA5, STEEP1, TAF1B, TAS2R8, TBC1D30, TCP10L, TDRD12, TEX13B, TF, THPO, TNFSF18, TNP2, TRIM10, TRIM29, TRPC5, TSPAN12, TSPO2,
TUB, UBR2, USH2A, VANGL1, VN1R1, WRNIP1, YJU2, ZBED4, ZBTB39, ZEB2, ZFP69B, ZIC4, ZNF136, ZNF16, ZNF204P, ZNF214, ZNF215, ZNF235, ZNF280A, ZNF280B, ZNF355P, ZNF7, ZNF701, ZPR1P1, ZXDB

Down-regulated or lower (300):
ABCB8, ACACA, ACAD8, ADAMTS3, ADGRE5, ADM2, AIMP2, ALDH4A1, ALG12, ALKBH1, ALKBH4, AMIGO2, ANXA4, APEX1, APPL1, ARMH3, ARR3, ASB1, ASB9, ASPH, ATP1B1, ATP5PF, ATP6V0A1, ATRAID, AVL9,
B4GALT4, B4GALT7, BARD1, BAZ2B, BORCS6, BUD23, C11orf68, C1orf50, C2orf42, CABP2, CACNG1, CADM4, CARD10, CBLB, CCDC134, CCDC9, CCR6, CD24, CDC25B, CDR2L, CENPA, CEP85, CHRNA4, CLASP2, CLBA1,
CLDN3, CNPY4, COA3, COG4, COL4A1, COQ3, COTL1, CPNE7, CTSL, CUTC, DBI, DCPS, DDX18, DECR2, DGUOK, DOK4, DPF3, DPY19L1, DPYSL2, DPYSL4, DUS2, EEF1AKMT2, EHBP1, EIF4G2, EIF4G3,
ELK1, EMC8, ENTPD2, ERCC6L, EVL, FANCC, FBXO5, FGF17, FICD, FKTN, FLOT2, FOXM1, FUBP3, FZD8, GALNT14, GBA1LP, GBF1, GDF15, GDF2, GEM, GLI1, GLRX3, GMEB1, GNA12, GNAS,
GOLM1, GPATCH3, GPD2, GPKOW, GRK6, GRTP1, GSC2, GUCY2D, HDAC6, HDDC2, HIF1AN, HIGD1A, HKDC1, HSP90AA1, HSPB1, IGH, INSL6, IPCEF1, JADE2, KCNAB3, KCNC2, KCNJ16, KDM1A, KDM5D, KIAA0930,
KIF1C, KIFC3, KLHDC4, KPNA2, KPTN, KRR1, KRT81, KSR1, LDLR, LGALS4, LIMK1, LINC02249, LMAN2, LMO1, LOC100129250, LOC145678, LOC730227, LPAR1, LPAR4, LRRC20, LSM1, LSM12, LYPLA2, LYPLA2P1, MACROH2A2,
MALL, MAP3K9, MAP4K2, MAPKAP1, MATCAP2, MGMT, MID1, MLF2, MPI, MRPL28, MRPS34, MTRR, MVB12B, MYD88, MYF5, MYOG, NAGLU, NAP1L4, NCOR2, NDUFB6, NECAB3, NFIB, NIN, NISCH, NIT2,
NOC4L, NOL12, NSA2, NT5E, NUBP2, NUCLEOLIN, NUP188, OR10C1, ORC5, OTUD3, PAICS, PAPSS2, PARD3, PCCA, PCLAF, PDCD1, PELP1, PEX3, PI4K2A, PI4KB, PIN1P1, PLEKHA4, POLDIP2, POLR2L, POU3F1,
PPIB, PPP6R3, PRR13, PRSS2, PRSS23, PRSS3, PSMB6, PTPA, PUM3, R3HDM4, RAB1B, RAI1, RANGAP1, RBBP9, RBM19, RCE1, RLIG1, RND3, ROS1, RPL41, RPS4Y1, S100A3, SAMD4A, SATB1, SCCPDH,
SCTR, SEC14L4, SELP, SEMA3A, SEPTIN9, SETD1A, SF3B2, SGSH, SH2B1, SIPA1L3, SLC25A1, SLC26A1, SLC35B1, SLC35F6, SLC37A4, SLC39A1, SLC3A1, SMAD6, SMPDL3B, SNAPC5, SND1, SNRPA, SNX17, SQSTM1, SRSF7,
SSB, STK25, STOML2, STRA6, STXBP2, SYDE1, TARBP2, TCF12, TCF15, TCTN3, TEFM, TIPIN, TLR6, TM9SF3, TMEM109, TMEM121, TMEM134, TMOD3, TMPO, TNFRSF10B, TNFRSF1A, TNPO3, TOM1, TOPORS, TRAF3,
TRBC2, TRIM62, TRMT61B, TRMU, TYRO3, U2AF2, UBE2H, UBL4A, UCHL3, URM1, USH1C, UTP20, WASF2, WDCP, XPO4, XPO6, XYLT2, ZBP1, ZDHHC6, ZFTRAF1, ZNF324, ZNF358, ZNF385D, ZSCAN12, ZWINT
